Organism: Homo sapiens
Source: Harmonizome dataset LINCS L1000 CMAP CRISPR Knockout Consensus Signatures
Set type: gene perturbation
Association: gene-gene associations by differential expression of gene A following perturbation of gene B
Measurement: gene expression by L1000 assay

Increased expression (249):
GAPDH, SYNGR3, DNAJA3, USP7, CST3, AGR2, GLUL, PCP4, LMNB1, CXCL9, ALDH3A2, TPSAB1, CCNB1, NMU, MECOM, FUCA1, SREBF1, TMSB15A, LGR5, KIF20A, RAD23B, LMO3, HMGB2, TXNIP, SLC37A4,
DLGAP5, TBL1X, DCXR, INSIG1, STK39, TIMP3, MYO5C, KIF18B, CSRP3, H2AX, FASN, SFTPB, GCHFR, TMEM106B, THAP12, SRP9, LTBP1, DHCR7, HMGB1, CRLF1, RXRA, PSRC1, NCAPD3, GNG10, COMP,
CCNA2, GATA2, CILP, PTTG1, FGFR3, PRMT1, COPS4, ALDH1A1, PLN, NIPSNAP2, DPYD, HMMR, RACGAP1, MMP12, AARS1, PHACTR2, NUSAP1, AURKB, NDUFB6, SFTPD, UBL3, CAAP1, RFC3, SUB1, PRKAR2B,
ALDH2, CCL19, COLEC12, RFC5, IDE, UFL1, ITGA6, IGFBP2, SPTSSA, CASP2, CDKN3, MAD2L1, TRMT5, F5, TMEM14B, RAB25, DCK, PRKCZ, GALNT12, LRBA, UGT2B17, LRRC17, RAPSN, COL5A2, ASPN,
NCAPD2, E2F8, GANAB, TM7SF2, SSX2IP, SMC4, GINS1, ATF1, TMPO, MRPL20, DHFR, TFPI, SLIT2, TIPRL, ASPM, STT3A, CTNNBIP1, SNX5, NDUFA5, NUP205, PGD, GLO1, GNAO1, CCND2, CCDC85B,
SLBP, NDUFV2, DEK, TMEM106C, EIF4G1, DPM3, ROBO1, TAF15, PAK1, HMGB3, PSIP1, SERPINF1, LBR, GARS1, TMEM168, IPO5, NFAT5, COQ2, EFEMP1, RPA3, CNN3, MAOA, GET1, RDH11, PLD3,
USP48, NRGN, PKIA, CYFIP1, TACC3, H1-0, FADS1, COXFA4, COQ8A, EFNB2, CNTNAP2, FBN1, FAM3C, HEBP2, TIMM8B, ENOPH1, PREP, POLR2L, COL10A1, CFD, CENPF, BTBD3, PRDX4, TTK, ADAM9,
CIAO3, SFTPA2, HNRNPA0, RMI1, RTN3, TYMS, NUPR1, SLC25A11, CHI3L1, NMT2, SPINT2, PDPK1, ARHGEF12, CAVIN2, SUCLA2, RBL2, RCN2, PTP4A3, LYZ, GNA11, RAB20, EFNB3, OTUD3, DDHD2, PPA2,
GSTT1, COMMD8, HIRA, PRC1, STMN1, SEC23A, PPP3CB, NEAT1, PHTF2, PPL, RPS4Y1, MYH10, ACACA, ASNS, PAXIP1, SLC2A4RG, RAD51C, APIP, RSBN1, ACTL6A, CD2, NSD2, DNMT3A, KPNA3, KIF1B,
ARPC5, THOC6, SNRNP25, GNB2, PER3, RPN2, CLEC7A, COMMD10, CTNND1, ELN, TFF3, FBLN1, SMCHD1, DMBT1, POLR2G, CIT, DDAH1, TNFSF4, SLC29A2, MRPL57, IARS2, NDUFS1, RCBTB1, RAC1

Decreased expression (249):
CRYAB, ZDHHC6, IFI27, PDZK1IP1, CXCL14, RBM34, KLF6, MGLL, KRT14, TUBB2A, HSPA1A, PTHLH, JMJD6, DEFB1, MX1, AQP3, CDKN1A, HSPB8, PDZK1, DNAJC12, IFIT1, SGK1, CXCL8, ABLIM1, BBOX1,
SERPINE2, MMP1, TNFSF10, SERPINB2, LGALS3BP, MT1X, ASS1, PRUNE2, IFI16, CXCL6, SCG5, GATM, IER5, FOSL2, CXCL1, BHLHE41, MVP, PLIN2, MT1F, SFRP1, CRABP2, LAMC2, TGFBR3, INAVA, SCGB2A2,
FOSB, SCGB2A1, NTRK2, GRB7, RUNX3, IFIT3, MCAM, CSRP2, KRT23, ADAMTS1, SLC4A4, KCNJ16, RND3, GOLGA8H, TMEM45A, H2BC5, MATN2, SLC16A4, PPP1R15A, TM4SF1, SIRPA, HSPA2, S100A11, IFI44L, DUSP5,
ALOX5AP, MAOB, TM9SF3, NPAS2, ADAMTS5, KLK6, AKAP12, FMO1, CEACAM1, SLPI, IL1B, SCGB1D2, PDE4B, GPM6B, DAB2, ATF3, PITX3, ABCG2, ANXA1, PFKFB3, MXI1, TNFAIP3, QPRT, MAFF, PROM1,
NFASC, ANK2, COG7, BAMBI, TP53I3, VLDLR, IFI44, EGR2, PTGER4, TPBG, CXCL12, TFF1, UGT2B28, CCND3, AZGP1, TACSTD2, PAPSS2, DLK1, KYNU, SLC18A1, PIP, MMP10, ZMAT3, EDN3, DDX21,
TCN1, CD74, MMP3, PTEN, MICAL1, RRAGC, KRT17, SOWAHC, GALNT14, RRAD, ZYX, WNT5A, FCGBP, PLK2, ZC3H12A, MYOF, CARD10, H2AC6, HSPA12A, CAVIN3, ISG20, CXCL5, SFXN3, AGTR1, OXTR,
MAP4K4, TRIM29, GPX7, KRT7, ABCB1, APOD, RGCC, PLAAT3, LCN2, CFB, SLC30A1, IVNS1ABP, CA12, PRR13, FHL2, SPATA20, WT1, PEG3, PELI1, CA2, TMEM176B, ITGA3, CHGB, HMOX1, TNFRSF10B,
P3H2, MMP7, PRSS23, FOSL1, IGFBP4, ARHGEF3, DIPK1A, C3, OPTN, BIN1, PLP1, COL1A1, CST1, SASH1, HERC6, COL6A1, HSPA6, EGR3, RASSF2, VNN1, CTSD, YPEL5, HOXC6, SNCA, BTG1,
LY6E, STK17A, ARPC1B, RALB, RCAN1, TRIP6, AMDHD2, TUBB6, PLAT, KRT5, ZIC1, OGA, SMAD3, HACD2, PFKP, GPR137B, MICAL3, HTATIP2, SHOC2, GPR183, POLR2D, CAPN3, ENPEP, MIA, LAMB3,
EIF6, MUC16, TRAF3IP2, HOXC10, XIC, TFPI2, CRIP1, SRPX, SERPINA5, TNS1, IER3, PCOLCE2, EEF1A2, RIPK2, NOLC1, FABP5, CTSA, ALDH8A1, MAST4, KL, NEFM, CLTB, BICC1, TARBP1

Set: TRAT1
T cell receptor associated transmembrane adaptor 1.  (NCBI Entrez Gene Database, 50852)
Link: https://ncbi.nlm.nih.gov/gene/50852
